Organism: Homo sapiens
Source: Enrichr library LINCS L1000 Chem Pert
Set type: genes differentially expressed after treatment with a drug or compound
Resource: https://clue.io/

Up-regulated or higher (37):
AKR1C3, ALDH9A1, APAF1, APOOL, ARID4B, ATP6V0C, CEP76, CTNNAL1, DDX60, DNPH1, EPHX2, ETF1, HLA-DPA1, HSPA13, IGF1R, IPPK, IQSEC3, ITSN1, KCNK7, KHDRBS1, KHDRBS2, KLHL27, KNOP1, KPNA6, KPNB1,
MEAK7, MPP3, PLA2G2E, PRPF18, PTMA, RBKS, RPL18, SNX11, SPINK2, SYNRG, TBC1D1, TMPRSS3

Down-regulated or lower (37):
- ADAM11 (ADAM metallopeptidase domain 11)
- ADCY2 (adenylate cyclase 2)
- ADSS2 (adenylosuccinate synthase 2)
- AFF1 (ALF transcription elongation factor 1)
- AP3S2 (adaptor related protein complex 3 subunit sigma 2)
- APBA1 (amyloid beta precursor protein binding family A member 1)
- ARIH1 (ariadne RBR E3 ubiquitin protein ligase 1)
- ARSL (arylsulfatase L)
- BABAM2 (BRISC and BRCA1 A complex member 2)
- BCL7A (BAF chromatin remodeling complex subunit BCL7A)
- BPESC1 (blepharophimosis, epicanthus inversus and ptosis candidate 1)
- C10orf95 (chromosome 10 open reading frame 95)
- CASP6 (caspase 6)
- CD8B (CD8 subunit beta)
- COL8A1 (collagen type VIII alpha 1 chain)
- DHRS12 (dehydrogenase/reductase 12)
- DHRS2 (dehydrogenase/reductase 2)
- DICER1 (dicer 1, ribonuclease III)
- DPYD (dihydropyrimidine dehydrogenase)
- DPYSL3 (dihydropyrimidinase like 3)
- DSCR4 (Down syndrome critical region 4)
- ERG28 (ergosterol biosynthesis 28 homolog)
- FGA (fibrinogen alpha chain)
- GGA2 (golgi associated, gamma adaptin ear containing, ARF binding protein 2)
- GLP2R (glucagon like peptide 2 receptor)
- HEBP2 (heme binding protein 2)
- HHEX (hematopoietically expressed homeobox)
- HOXA6 (homeobox A6)
- HPCAL4 (hippocalcin like 4)
- PPIG (peptidylprolyl isomerase G)
- PRB1 (proline rich protein BstNI subfamily 1)
- PTGS1 (prostaglandin-endoperoxide synthase 1)
- PVRIG (PVR related immunoglobulin domain containing)
- RETREG2 (reticulophagy regulator family member 2)
- SIRT5 (sirtuin 5)
- UBE2J1 (ubiquitin conjugating enzyme E2 J1)
- ZNF83 (zinc finger protein 83)

Gene set: CPC001 HA1E 24H-peucedanin-10.0
